Set: NUMBL
Species: Homo sapiens
Database: Harmonizome dataset CM4AI KOLF21J CRISPRi Gene Perturbation Atlas
Description: numb homolog (Drosophila)-like.  (NCBI Entrez Gene Database, 9253)
Set type: gene perturbation
Association: gene-gene perturbation associations by differential expression of gene A following perturbation of gene B
Measurement: gene expression by RNA-seq

Increased expression (292):
ARHGAP36, IRAG2, VTCN1, CD300LF, POM121L2, SRGN, ARHGEF38, C5AR2, CH25H, IL5RA, TPPP2, CDKN2A, CHIT1, LTF, DBH, HES3, TSGA10IP, FOSB, CFHR3, CD8B, OC90, TNFRSF19, PRR20G, SLC46A2, CHRNA10,
NRAP, TRH, DNAJC5B, OR10A4, CDH5, SLC5A8, PRODH2, ZNF208, SCN2B, GNLY, PRICKLE4, GRXCR2, CABP4, SOX18, TMEM151A, CXorf65, CCL5, HBD, CRYGA, LBX2, OR56A5, SGCG, RNASE9, BTBD19, CYP4B1,
NRSN1, GALP, ADAT3, C8orf74, CX3CR1, ADAD1, ALPK2, CA6, UBE2C, AVPR2, KHDC3L, SMIM5, CRX, TTLL8, LACTBL1, PLCH2, NKAPL, OR9H1, TMEM250, CALHM5, CCN6, HTD2, ANGPTL8, DEFB108B, AVPR1B,
HTRA4, FIMP1, SMLR1, ABCC12, WDR97, DYNLT4, SPMAP1, FAM90A11, OR56B2, WASL-DT, LINC02268, PRRT1B, OOSP4B, CFAP97D2, CPHXL, H2BW2, H1-8, RDH8, FOXC1, GRAP, OR51B4, OR51B5, EDAR, RHOXF2, PCDHA3,
GPR4, GPR6, NDRG1, XPNPEP2, SIX2, SLC6A18, TMCO2, TLR8, NDP, SYT15, WDR93, IL16, MOV10L1, NPIPB8, CELA2A, S100G, EXOC3L4, KLRF1, BHLHA9, NAPSA, LRRC49, KCNF1, TAF7L, PSKH2, GABRR1,
POU2AF1, IFNL4, FOXE3, CCL17, VWA3B, ISLR, ERICH6B, CAMK2A, KAZALD1, MRGPRE, HAMP, NOG, PMM2, OR56A4, ZBP1, CST4, EFCAB9, BTNL9, HHATL, IL1B, FBXO47, TEX12, HMGB4, ORM1, ROS1,
REG1A, MEPE, ETV3L, PPP1R27, CLEC18A, CCDC78, CCDC70, PGR, SLC6A20, CTSE, CHRNA6, UTS2R, PRR33, CEL, NT5DC4, ITGA8, SIGLEC11, RETN, PRH2, CTSS, MB, PLEKHS1, RERGL, PIK3R4, NXF3,
PRSS55, AMDHD1, LRRC74A, ASAH2, TMPRSS15, IFNK, EPX, IL33, C5AR1, TEX35, ENDOU, EDNRB, ANKRD33, OR51I2, OCLN, SUCLA2, TDRD5, CSP2, UQCRH, ATP5F1D, DZANK1, MRPL15, SLC6A17, AXIN2, POLR2M,
TMEM59, PSME2, GAL, DTL, GNL3, IFITM1, PRXL2B, UTF1, TTC5, ZMYND12, KRT18, GABRG2, FTH1, KPTN, CDCA3, OLFM2, SPAST, RPS5, TTN, OTUD3, PAK1IP1, PIGC, SPRED2, CCDC141, BSPRY,
FTL, FANCE, RBM45, GLE1, KATNA1, NQO1, CLNS1A, HNRNPF, RPS3, POLR2G, MRPL52, PPP1R35, GPR12, CEND1, GATC, RAD51D, TRNP1, TUBA1C, RPL8, RUVBL1, MYZAP, SLC22A9, SPATA33, BTN3A1, TUSC2,
ZNF7, PPM1N, NECTIN4, CXCR5, NPPC, RAG2, RNF112, SCRG1, CFAP100, XK, TMCO1, IFT43, PRKCZ, ZSCAN16, TIMM13, SLC25A38, CCT8, SGSM2, AMFR, DACT3, HHLA1, NGDN, TMEM67, PROSER1, TAF12,
SNX6, CACNG6, TPI1, ZNF256, FCHSD2, OGN, PHETA2, SMTN, CFAP251, CERS1, POU3F1, EHHADH, MYCL, AIFM1, ARPC1B, PSMD8, KLHDC1

Decreased expression (132):
- CACNA1I (calcium voltage-gated channel subunit alpha1 I)
- NOS3 (nitric oxide synthase 3)
- FRMD1 (FERM domain containing 1)
- RPL3L (ribosomal protein L3 like)
- CFAP73 (cilia and flagella associated protein 73)
- TAPBPL (TAP binding protein like)
- SNX31 (sorting nexin 31)
- AGT (angiotensinogen)
- CFAP74 (cilia and flagella associated protein 74)
- PVRIG (PVR related immunoglobulin domain containing)
- GYPC (glycophorin C (Gerbich blood group))
- HKDC1 (hexokinase domain containing 1)
- APOB (apolipoprotein B)
- LDHC (lactate dehydrogenase C)
- ZNF804A (zinc finger protein 804A)
- NR4A3 (nuclear receptor subfamily 4 group A member 3)
- A1CF (APOBEC1 complementation factor)
- LCP2 (lymphocyte cytosolic protein 2)
- EBI3 (Epstein-Barr virus induced 3)
- SYTL4 (synaptotagmin like 4)
- SLC39A5 (solute carrier family 39 member 5)
- KARS1 (lysyl-tRNA synthetase 1)
- PCDHGA9 (protocadherin gamma subfamily A, 9)
- CPLANE2 (ciliogenesis and planar polarity effector complex subunit 2)
- NLRP14 (NLR family pyrin domain containing 14)
- MTMR11 (myotubularin related protein 11)
- PRRT4 (proline rich transmembrane protein 4)
- AOC2 (amine oxidase copper containing 2)
- ANXA13 (annexin A13)
- CKM (creatine kinase, M-type)
- HNF1B (HNF1 homeobox B)
- CD48 (CD48 molecule)
- FSTL3 (follistatin like 3)
- CAPZA1 (capping actin protein of muscle Z-line subunit alpha 1)
- PRR16 (proline rich 16)
- PDGFRA (platelet derived growth factor receptor alpha)
- DLGAP1 (DLG associated protein 1)
- FOXP1 (forkhead box P1)
- VMP1 (vacuole membrane protein 1)
- LDHA (lactate dehydrogenase A)
- SEC61G (SEC61 translocon subunit gamma)
- MYO1H (myosin IH)
- CCDC63 (coiled-coil domain containing 63)
- SEPTIN6 (septin 6)
- AGO1 (argonaute RISC component 1)
- POFUT3 (protein O-fucosyltransferase 3)
- IFIT5 (interferon induced protein with tetratricopeptide repeats 5)
- ZNF789 (zinc finger protein 789)
- CPSF7 (cleavage and polyadenylation specific factor 7)
- SLC25A17 (solute carrier family 25 member 17)
- PCDH11X (protocadherin 11 X-linked)
- CELSR2 (cadherin EGF LAG seven-pass G-type receptor 2)
- TMTC1 (transmembrane O-mannosyltransferase targeting cadherins 1)
- C16orf54 (chromosome 16 open reading frame 54)
- MIPOL1 (mirror-image polydactyly 1)
- ZNF426 (zinc finger protein 426)
- TYW1B (tRNA-yW synthesizing protein 1 homolog B)
- PNCK (pregnancy up-regulated nonubiquitous CaM kinase)
- CCDC82 (coiled-coil domain containing 82)
- GLIS1 (GLIS family zinc finger 1)
- MAP3K8 (mitogen-activated protein kinase kinase kinase 8)
- MARCHF1 (membrane associated ring-CH-type finger 1)
- MOSPD2 (motile sperm domain containing 2)
- MICB (MHC class I polypeptide-related sequence B)
- CRKL (CRK like proto-oncogene, adaptor protein)
- ABCB6 (ATP binding cassette subfamily B member 6 (LAN blood group))
- AMBP (alpha-1-microglobulin/bikunin precursor)
- LRRC37A3 (leucine rich repeat containing 37 member A3)
- SLC47A2 (solute carrier family 47 member 2)
- GABRG1 (gamma-aminobutyric acid type A receptor subunit gamma1)
- ATL2 (atlastin GTPase 2)
- PCP4L1 (Purkinje cell protein 4 like 1)
- TNFRSF11B (TNF receptor superfamily member 11b)
- GPAT3 (glycerol-3-phosphate acyltransferase 3)
- FN1 (fibronectin 1)
- FKBP6 (FKBP prolyl isomerase family member 6 (inactive))
- PLA2G15 (phospholipase A2 group XV)
- MTHFSD (methenyltetrahydrofolate synthetase domain containing)
- AFF4 (ALF transcription elongation factor 4)
- WDR5B (WD repeat domain 5B)
- NOL9 (nucleolar protein 9)
- RIN3 (Ras and Rab interactor 3)
- GABRG3 (gamma-aminobutyric acid type A receptor subunit gamma3)
- NPEPPS (aminopeptidase puromycin sensitive)
- NASP (nuclear autoantigenic sperm protein)
- TMEM258 (transmembrane protein 258)
- MYSM1 (Myb like, SWIRM and MPN domains 1)
- ADRA1A (adrenoceptor alpha 1A)
- INTS7 (integrator complex subunit 7)
- ZNF439 (zinc finger protein 439)
- ALDH3A2 (aldehyde dehydrogenase 3 family member A2)
- DHRSX (dehydrogenase/reductase X-linked)
- LOC102723564 (E3 ubiquitin-protein ligase HERC2-like)
- CGRRF1 (cell growth regulator with ring finger domain 1)
- TSPAN4 (tetraspanin 4)
- RPP25L (ribonuclease P/MRP subunit p25 like)
- UBE2M (ubiquitin conjugating enzyme E2 M)
- IL1RAP (interleukin 1 receptor accessory protein)
- SLFNL1 (schlafen like 1)
- SUPT20H (SPT20 homolog, SAGA complex component)
- PHF20 (PHD finger protein 20)
- PRICKLE1 (prickle planar cell polarity protein 1)
- JADE3 (jade family PHD finger 3)
- SORCS1 (sortilin related VPS10 domain containing receptor 1)
- PRRG2 (proline rich and Gla domain 2)
- NT5DC2 (5'-nucleotidase domain containing 2)
- ZNF480 (zinc finger protein 480)
- ABL1 (ABL proto-oncogene 1, non-receptor tyrosine kinase)
- EXOC5 (exocyst complex component 5)
- HFM1 (helicase for meiosis 1)
- GRB10 (growth factor receptor bound protein 10)
- NCOA3 (nuclear receptor coactivator 3)
- OBSCN (obscurin, cytoskeletal calmodulin and titin-interacting RhoGEF)
- TRIM23 (tripartite motif containing 23)
- GPR176 (G protein-coupled receptor 176)
- MAPKAP1 (MAPK associated protein 1)
- NR6A1 (nuclear receptor subfamily 6 group A member 1)
- PNPLA6 (patatin like domain 6, lysophospholipase)
- TRMT2A (tRNA methyltransferase 2A)
- GSDMB (gasdermin B)
- TCF7L1 (transcription factor 7 like 1)
- XRCC5 (X-ray repair cross complementing 5)
- AKNA (AT-hook transcription factor)
- SRRT (serrate, RNA effector molecule)
- TFDP1 (transcription factor Dp-1)
- IGSF23 (immunoglobulin superfamily member 23)
- CHAC1 (ChaC glutathione specific gamma-glutamylcyclotransferase 1)
- NMT2 (N-myristoyltransferase 2)
- OTX1 (orthodenticle homeobox 1)
- HMGN4 (high mobility group nucleosomal binding domain 4)
- MYOZ3 (myozenin 3)
- INHBE (inhibin subunit beta E)
